EIF2S2
Homo sapiens, Harmonizome dataset CM4AI KOLF21J CRISPRi Gene Perturbation Atlas

eukaryotic translation initiation factor 2, subunit 2 beta, 38kDa. Eukaryotic translation initiation factor 2 (EIF-2) functions in the early steps of protein synthesis by forming a ternary complex with GTP and initiator tRNA and binding to a 40S ribosomal subunit. EIF-2 is composed of three subunits, alpha, beta, and gamma, with the protein encoded by this gene representing the beta subunit. The beta subunit catalyzes the exchange of GDP for GTP, which recycles the EIF-2 complex for another round of initiation. [provided by RefSeq, Jul 2008] (NCBI Entrez Gene Database, 8894)

Set type: gene perturbation
Association: gene-gene perturbation associations by differential expression of gene A following perturbation of gene B
Measurement: gene expression by RNA-seq

Increased expression (58):
- PATZ1 (POZ/BTB and AT hook containing zinc finger 1)
- DUSP22 (dual specificity phosphatase 22)
- ZNF502 (zinc finger protein 502)
- TRIM26 (tripartite motif containing 26)
- PF4 (platelet factor 4)
- CNTNAP3B (contactin associated protein family member 3B)
- TRIM46 (tripartite motif containing 46)
- RASEF (RAS and EF-hand domain containing)
- BORCS5 (BLOC-1 related complex subunit 5)
- GSPT1 (G1 to S phase transition 1)
- ZBTB40 (zinc finger and BTB domain containing 40)
- SLC26A8 (solute carrier family 26 member 8)
- CHAC1 (ChaC glutathione specific gamma-glutamylcyclotransferase 1)
- ZNF799 (zinc finger protein 799)
- JDP2 (Jun dimerization protein 2)
- SELENOP (selenoprotein P)
- GTF2IRD2B (GTF2I repeat domain containing 2B)
- FAM241A (family with sequence similarity 241 member A)
- SPRY3 (sprouty RTK signaling antagonist 3)
- RSU1 (Ras suppressor protein 1)
- ANO8 (anoctamin 8)
- MGLL (monoglyceride lipase)
- LMF1 (lipase maturation factor 1)
- MTMR8 (myotubularin related protein 8)
- CYB561A3 (cytochrome b561 family member A3)
- NPHP4 (nephrocystin 4)
- TRMT9B (tRNA methyltransferase 9B (putative))
- IZUMO2 (IZUMO family member 2)
- TMEM214 (transmembrane protein 214)
- FGF14 (fibroblast growth factor 14)
- PRDM14 (PR/SET domain 14)
- GRK6 (G protein-coupled receptor kinase 6)
- TLL1 (tolloid like 1)
- WFDC3 (WAP four-disulfide core domain 3)
- SERP2 (stress associated endoplasmic reticulum protein family member 2)
- MSR1 (macrophage scavenger receptor 1)
- IGSF9 (immunoglobulin superfamily member 9)
- AP5B1 (adaptor related protein complex 5 subunit beta 1)
- AQP11 (aquaporin 11)
- NLE1 (notchless homolog 1)
- GPC1 (glypican 1)
- RFX4 (regulatory factor X4)
- GRK5 (G protein-coupled receptor kinase 5)
- UBQLN2 (ubiquilin 2)
- ZNF768 (zinc finger protein 768)
- PKD1 (polycystin 1, transient receptor potential channel interacting)
- PRSS23 (serine protease 23)
- DUS4L (dihydrouridine synthase 4 like)
- MYRIP (myosin VIIA and Rab interacting protein)
- WBP2NL (WBP2 N-terminal like)
- TBC1D31 (TBC1 domain family member 31)
- BRPF3 (bromodomain and PHD finger containing 3)
- RGMB (repulsive guidance molecule BMP co-receptor b)
- LYPD6B (LY6/PLAUR domain containing 6B)
- TSPAN33 (tetraspanin 33)
- ZNF213 (zinc finger protein 213)
- BID (BH3 interacting domain death agonist)
- TM2D1 (TM2 domain containing 1)

Decreased expression (100):
- IFT22 (intraflagellar transport 22)
- SYNGR1 (synaptogyrin 1)
- STK38 (serine/threonine kinase 38)
- SALL1 (spalt like transcription factor 1)
- GNA14 (G protein subunit alpha 14)
- RBM10 (RNA binding motif protein 10)
- SLC41A1 (solute carrier family 41 member 1)
- NOC2L (NOC2 like nucleolar associated transcriptional repressor)
- NIPA1 (NIPA magnesium transporter 1)
- GCDH (glutaryl-CoA dehydrogenase)
- EEIG1 (estrogen-induced osteoclastogenesis regulator 1)
- ZBED11 (zinc finger BED-type containing 11)
- GNPTG (N-acetylglucosamine-1-phosphate transferase subunit gamma)
- ZFX (zinc finger protein X-linked)
- AP3S1 (adaptor related protein complex 3 subunit sigma 1)
- SLC35E1 (solute carrier family 35 member E1)
- DCAF11 (DDB1 and CUL4 associated factor 11)
- MED17 (mediator complex subunit 17)
- LASP1 (LIM and SH3 protein 1)
- BCL7C (BAF chromatin remodeling complex subunit BCL7C)
- SDHD (succinate dehydrogenase complex subunit D)
- TJAP1 (tight junction associated protein 1)
- DEF8 (differentially expressed in FDCP 8 homolog)
- SPDYE3 (speedy/RINGO cell cycle regulator family member E3)
- SLC44A5 (solute carrier family 44 member 5)
- HLA-DRB1 (major histocompatibility complex, class II, DR beta 1)
- ZFYVE28 (zinc finger FYVE-type containing 28)
- CRIP3 (cysteine rich protein 3)
- EPS8L2 (EPS8 signaling adaptor L2)
- ADAMTS6 (ADAM metallopeptidase with thrombospondin type 1 motif 6)
- MTA2 (metastasis associated 1 family member 2)
- RWDD4 (RWD domain containing 4)
- PPRC1 (PPARG related coactivator 1)
- FBXW2 (F-box and WD repeat domain containing 2)
- UST (uronyl 2-sulfotransferase)
- FAM227B (family with sequence similarity 227 member B)
- ZNF219 (zinc finger protein 219)
- CAPG (capping actin protein, gelsolin like)
- ENTPD4 (ectonucleoside triphosphate diphosphohydrolase 4)
- HPF1 (histone PARylation factor 1)
- MARCHF3 (membrane associated ring-CH-type finger 3)
- DAAM1 (dishevelled associated activator of morphogenesis 1)
- EXT2 (exostosin glycosyltransferase 2)
- KBTBD2 (kelch repeat and BTB domain containing 2)
- NR5A2 (nuclear receptor subfamily 5 group A member 2)
- ARMH4 (armadillo like helical domain containing 4)
- FECH (ferrochelatase)
- FAM76A (family with sequence similarity 76 member A)
- MRAS (muscle RAS oncogene homolog)
- PGK1 (phosphoglycerate kinase 1)
- CDK11B (cyclin dependent kinase 11B)
- WDR37 (WD repeat domain 37)
- CLDN3 (claudin 3)
- UTP23 (UTP23 small subunit processome component)
- GDF15 (growth differentiation factor 15)
- RNFT2 (ring finger protein, transmembrane 2)
- FBXO31 (F-box protein 31)
- TMEM170B (transmembrane protein 170B)
- TAF13 (TATA-box binding protein associated factor 13)
- SHROOM4 (shroom family member 4)
- FIGNL2 (fidgetin like 2)
- FAM149B1 (family with sequence similarity 149 member B1)
- IRGQ (immunity related GTPase Q)
- PKM (pyruvate kinase M1/2)
- MSH6 (mutS homolog 6)
- ALG11 (ALG11 alpha-1,2-mannosyltransferase)
- RNF40 (ring finger protein 40)
- TRMT2B (tRNA methyltransferase 2B)
- TIMM21 (translocase of inner mitochondrial membrane 21)
- SOCS3 (suppressor of cytokine signaling 3)
- SAP30 (Sin3A associated protein 30)
- GGPS1 (geranylgeranyl diphosphate synthase 1)
- LRRC4B (leucine rich repeat containing 4B)
- HVCN1 (hydrogen voltage gated channel 1)
- TMEM132A (transmembrane protein 132A)
- VPS25 (vacuolar protein sorting 25 homolog)
- TIPE1 (TNF alpha induced protein 8 like 1)
- KDM2A (lysine demethylase 2A)
- ACTR1A (actin related protein 1A)
- PURG (purine rich element binding protein G)
- SELENOV (selenoprotein V)
- PPP2R3A (protein phosphatase 2 regulatory subunit B''alpha)
- ZNF354B (zinc finger protein 354B)
- ETV3 (ETS variant transcription factor 3)
- PSRC1 (proline and serine rich coiled-coil 1)
- SDHAF4 (succinate dehydrogenase complex assembly factor 4)
- ENPP5 (ectonucleotide pyrophosphatase/phosphodiesterase family member 5)
- MTRF1L (mitochondrial translation release factor 1 like)
- VAC14 (VAC14 component of PIKFYVE complex)
- CD83 (CD83 molecule)
- ZNF891 (zinc finger protein 891)
- ARHGEF2 (Rho/Rac guanine nucleotide exchange factor 2)
- TMEM243 (transmembrane protein 243)
- ACOT9 (acyl-CoA thioesterase 9)
- RSPO4 (R-spondin 4)
- VPS33A (VPS33A core subunit of CORVET and HOPS complexes)
- KAT14 (lysine acetyltransferase 14)
- AP3B2 (adaptor related protein complex 3 subunit beta 2)
- PNO1 (partner of NOB1 homolog)
- SLC38A6 (solute carrier family 38 member 6)
